Organism: Mus musculus
Source: Enrichr library Microbe Perturbations from GEO
Set type: genes differentially expressed after infection
Resource: http://www.ncbi.nlm.nih.gov/geo/

Up-regulated or higher (307):
Card19, 1200015M12Rik, 1200016E24RIK, C9orf72, 3930401B19Rik, A630072M18Rik, Acod1, Acsl1, ADSS, AI504432, Aldob, Anxa1, Apoa4, Arf4, Arid5a, Arl4c, Atf3, Atoh8, Atp6v1a, Atrip, B3gnt2, Basp1, Batf2, BC094435, Bcl10,
Bcl2a1a, Bcl2l11, Bgn, Bhlhe40, Btg1, C5ar1, C78513, Ccdc92, Ccl12, Ccl2, Ccl3, Ccl4, Ccl5, Ccl7, Ccl9, Ccn2, Ccng2, Ccnl1, Ccrl2, Cd14, Cd274, Cd40, Cd44, Cd83, Cd86,
Cdkn1a, Cdt1, Cflar, Ch25h, Chka, Cited2, Clec4d, Clec4e, Clec7a, Clic4, Clu, Cmpk2, Col1a2, Cpa1, Cpeb4, Ctsl, Cxcl1, Cxcl2, Cybb, Cytip, Daxx, Degs1, Dennd5a, Denr, Dnajb4,
Dnajb9, Dusp1, Dusp16, Dusp2, E430024C06RIK, Edn1, Egr1, Ehd1, Eif4a1, Eif4e, Enc1, Erdr1x, Errfi1, Esd, Esm1, Ets2, Etv3, Evi2a, Ezr, F3, Fbxw11, Fem1b, Fpr2, Frmd6, Furin,
Gabarapl1, Gadd45a, Gadd45b, Gch1, Gdf15, Gem, Ghitm, Glipr1, Gm13363, Gm20559, Gm9706, Gna13, Gpnmb, Gtf2b, Hcar2, Helz2, Hilpda, Hk2, Hmox1, Hpgds, Hsp90aa1, Id2, Ier2, Ier3, Ier5,
Ifi203, Ifi205, Ifih1, Ifit1, Ifit2, Ifit3, Ifna2, Ifnb1, Ifrd1, Igsf6, Il10, Il12b, Il15, Il15ra, Il17a, Il17ra, Il1a, Il1b, Il1rn, Il6, Irf8, Isg15, Itga5, Itpkb, Jdp2,
Jmjd1c, Junb, Kcna3, Klf6, Klf7, Kpna3, Kpna4, Krt20, Krt25, Lcp2, Lilrb4a, Ltv1, Maff, Mafk, Map4k3, Mapk6, Mapkapk2, Marchf7, Marcksl1, Mdm2, Metrnl, Mir155, Mmp13, Ms4a7, Mt2,
Mul1, Mx1, Mx2, Myom2, Nabp1, Ncapg2, Ndel1, Nfil3, Nfkb1, Nfkbia, Nfkbib, Nfkbiz, Ngp, Nlrp3, Noct, Nt5c3, Oasl1, Oasl2, Odc1, Olr1, Oser1, Osgin2, Parp14, Pcdh7, Pcna,
Pde4b, Peli1, Phlda1, Pi4k2a, Pik3ap1, Pim1, Pim3, Plagl1, Plaur, Plek, Plin2, Plk2, Plk3, Pmaip1, Pmp22, Postn, Ppp1r10, Ppp1r15a, Ppp1r15b, Ppp4r2, Prdx1, Procr, Psmd8, Ptger4, Ptgs2,
Ifi209, Rab20, Rab9, Rabgef1, Ralgds, Rars1, Rbm7, Rcan1, Rel, Rgcc, Rgl1, Rgs1, Rhob, Rilpl2, Rin2, Ripk2, Ripk4, Rnd3, Rraga, Rsad2, Sap30, Sash1, Sat1, Sbds, Sdc4,
Serpinb9, Serpine1, Sgk1, Skil, Slamf7, Slc23a2, Slc25a37, Slc38a1, Slc3a2, Slc7a11, Slc7a2, Slfn2, Smim3, Smox, Socs3, Sowahc, Sparc, Spp1, Spred1, Sqstm1, Srgn, Srsf5, Srxn1, Suco, Tank,
Tgif1, Thbs1, Timp1, Tiparp, Tlr2, Tlr7, Tnf, Tnfaip2, Tnfaip3, Tnfrsf12a, Tnfrsf1b, Tnfsf9, Tnip1, Top1, Tor1aip2, Tprn, Traf1, Trim25, Ttc39c, Tuba1c, Tubb6, Txnrd1, Ubc, Usp18, Wsb1,
Zc3h12a, Zc3h12c, Zeb2, Zfand5, Zfp36, Zfp703, Zup1

Down-regulated or lower (293):
Rab5if, Susd6, Rab7b, Acp2, Actb, Actr2, Aif1, Akr1a1, Aldoa, Alox5ap, Anapc5, Anp32b, Ap2s1, Apobec1, Apoe, Arf6, Arhgdia, Arhgdib, Arpc2, Arpc3, Arpc5, Arrb2, Asah1, Atp13a2, Atp5mc3,
Atp5me, Atp5pb, Atp5pd, Atp6v0c, AU020206, AW112010, B2m, B4galt1, BC017643, Bcl3, Bltp3a, C1qa, C1qb, C1qc, C3, Calm1, Capza2, Casp2, Ccz1, Cd302, Cd52, Cd72, Cd74, Cdk9, Clic1,
Cox5a, Cox6a1, Cox7a2, Creg1, Csf1r, Csf2rb2, Ctbp1, Ctsc, Ctsh, Ctss, Cttnbp2nl, Cxcl9, Cyba, Cyc1, Cyfip1, Cyrib, D17H6S56E-5, Dazap2, Dgkz, Dram1, Eef1a1, Efhd2, Eid1, Eif3f, Eif4a2,
Eif4h, Elovl1, Emc3, Emp3, Erp29, Esyt1, Extl3, Fau, Fcer1g, Fcgr1, Fcgr3, Fcgr4, Fez2, Fgd2, Fgl2, Fos, Fth1, Gabarap, Gapdh, Gatm, Gbp2, Gbp2b, Gbp8, Gltp, Gm12481,
Gm16374, Ubb-ps, Gm2710, Gm8225, Gnai2, Gnb2, Gns, Gpr65, Gpr84, Gpsm3, Grb2, Grn, Hck, H2ac23, Hmgn2-ps1, Hps3, Hsp90b1, Hvcn1, Icam1, Icosl, Id3, Ifi27l2a, Ifi27l2b, Ifi30, Ifngr1,
Ifngr2, Igtp, Inpp5d, Irf5, Irgm2, Iscu, Ivns1abp, Kcnn4, Kxd1, Lair1, Lamp1, Lamtor1, Ldlrap1, Lfng, Lgals1, Lgals3bp, Limd2, Lipa, Lst1, Ltbr, Ly6a, Ly86, Lyz2, Map7d1, Mat2b,
Mbnl1, Mcfd2, Med8, Mesd, Mgat4b, Mif4gd, Mrfap1, Mrpl27, Ms4a6b, Ms4a6c, Msrb1, Nadk, Ncf1, Ncf4, Ndufa3, Ndufb4, Ndufb7, Ndufb8, Ndufs7, Ndufs8, Nek9, Nfe2l2, Ninj1, Nme2, Nrp1,
Nrros, Otulinl, P2rx4, P2ry6, Pacs2, Pdgfb, Pfn1, Pgd, Pitpna, Pitpnm1, Pla2g15, Pld4, Plekha1, Plxnb2, Polr2i, Pomp, Ppia, Ppp1ca, Ppp1cc, Ppp1r18, Prkcd, Psap, Psmb10, Psmb8, Psmb9,
Psme1, Psme2, Ptpn1, Ptpn18, Ptpn6, Rbm3, Rere, Rhog, Rhoq, Rpl10, Rpl13a, Rpl17-ps10, Rpl17-ps9, Rpl19, Rpl23a, Rpl3, Rpl31-ps12, Rpl35a, Rpl6, Rpl7a, Rplp2, Rpn1, Rps16-ps2, Rps23, Rps27a,
Rps27l, Rps3, Rps3a1, Rps6ka1, Rsph3b, Saraf, Sdhb, Selenop, Sema4a, Sephs2, Serpina3g, Sh3bgrl3, Sh3bp2, Sirpa, Sirt7, Ski, Slamf9, Slc11a1, Slc25a11, Slc25a5, Slc31a2, Slc48a1, Slc61a1, Smpdl3b, Snrpe,
Snx17, Spcs2, Spi1, Srsf9, St3gal5, Stat1, Sting1, Stk38, Syngr2, Tbc1d10b, Tbxas1, Tgfbi, Tgfbr1, Themis2, Tifa, Tkt, Tma7, Tmem176b, Tmem192, Tmem229b, Tmem37, Tmsb4x, Tor4a, Tprg1l, Tsc22d4,
Tsen34, Tspan14, Tspo, Tuba1b, Txnip, Tyrobp, Ube2g1, Ucp2, Unc50, Uqcrb, Vasp, Vdac2, Vps28, Wipf1, Ywhab, Ywhah, Zbtb18, Zyx

Gene set: Yersinia enterocolitica_mouse_bone marrow-derived macrophages_GDS1465_microbe:34
Study: GDS1465
